Organism: Homo sapiens
Source: Harmonizome dataset LINCS L1000 CMAP CRISPR Knockout Consensus Signatures
Set type: gene perturbation
Association: gene-gene associations by differential expression of gene A following perturbation of gene B
Measurement: gene expression by L1000 assay

Increased expression (249):
DNAJA3, FIS1, PERP, SSBP2, HSPB1, SCGB1D2, AZGP1, TMEM45A, KRT14, MBL2, ACSL1, CA12, PLK2, YBX3, SCGB2A2, KRT17, CYB5A, NFATC3, CRYAB, APOD, S100A2, XIC, TNFSF10, PPL, SKIC2,
TTN, PLAAT3, KRT16, SOD2, RFTN1, SPON2, KRT23, MAP7, CST6, LCP1, CHI3L1, CA2, CXCL10, PEG10, FN1, ERBB3, PILRB, DSP, NXN, STC2, CCNG2, CALML5, PLIN2, PPP1R3C, GAL,
ARHGAP29, STK26, KLHL41, MYBPC1, CDC34, IL1RN, SOX11, TPSAB1, GADD45A, LDOC1, SERPINB2, CRABP2, CKM, HMOX1, RHOD, NEAT1, NVL, LYPD3, TCF4, TNFRSF12A, MLPH, SCGB2A1, PMP22, RTN2, OGFRL1,
GNB2, KRT6B, TNNC2, OLFML2A, FTH1, MGLL, SOWAHC, HSPA1A, RND3, MYO6, HMG20B, CCNL2, KRT6A, SCD5, TUBB2A, KLK5, EMP3, EML3, SLC38A1, CYB5R1, TNNI2, JCHAIN, TXLNA, CALML3, TPD52L1,
PRSS8, KLK11, ACTA1, ACTN4, AKAP9, RAB38, PFKM, NAPA, FGFR1, H2BC12, DAPK3, SPRR1B, CD40, AMDHD2, TLK2, NSUN5P1, ALDH7A1, ATP5MF, STXBP2, IDO1, CNPY3, NUPR1, ANGPTL4, SLN, ZNF91,
DCT, RHOBTB3, LGALS8, PDE4DIP, CD36, PON3, TGFBI, KIF5B, PKD1P1, PBXIP1, POLR2J2, TUFT1, LMNA, H1-2, TNNT1, EMP1, TNS3, ENO3, SH3BGRL, PPP1R15A, TAGLN2, DEPP1, MYL11, SLC29A1, SEPTIN10,
NAMPT, CDK2AP1, PNPLA2, BSG, PHLDA2, HBP1, TACSTD2, DAPK1, STAT6, CDC37, SLC16A6, ADIPOQ, AK1, AKAP8L, MYC, MBOAT7, CXCL9, MYL1, LSR, TNNT3, SIX2, CFB, KRT10, NCDN, U2AF2,
POLR2J, KRT1, HSPB8, POLR2L, KLHDC3, PTMS, PTP4A3, CLDN4, DNAJB2, PDAP1, SFN, FAM110B, MAPKAPK2, DYNLL1, OPHN1, PKP1, MYL2, GNG12, ABLIM3, PYCARD, CD63, IGF2R, FAM3C, SH3BGRL3, RXRA,
NECTIN2, LRIG1, SCARB1, NPEPL1, MGRN1, ECM1, ABHD17A, GGA1, TBC1D9, GTPBP2, CDK11A, CD9, COXFA4L2, TMEM259, MIA, CITED2, MB, PXDC1, PLPP2, GOLGA4, PLA2G4C, DUSP10, PITX1, SNRNP70, LRRC31,
HOMER2, NOTCH2NLA, HPN, CHRNA1, TSC22D2, CPSF4, EREG, FABP4, CYP2C8, FBLN2, LAMP2, RIOK3, REXO2, SLC2A6, PTP4A1, ZNF395, PLIN1, LTF, ANAPC2, CXCL14, TGFB1, SMURF1, ACTC1, EHD2

Decreased expression (249):
MAGEA3, HS2ST1, C7, RARRES1, PRKCA, BRCA1, SPARC, CSGALNACT1, S100P, NELL2, CNN1, MAGEA12, OLFM4, HEPH, CD200, ALCAM, ID4, SORL1, AOC1, CALB1, CPE, IGFBP5, SERPINA1, PIP5K1B, ACTA2,
CD93, GCA, CADM1, LEFTY1, PTK2, TCF21, DEFA5, DDHD2, ERLIN2, CFI, NTS, EGR2, KCNJ16, LRP4, ADO, COL5A2, CEACAM5, GATA6, RPS4Y1, GPX2, ESD, FAM171A1, SORD, PLAT, STAT3,
NR2F1, MDFIC, FABP1, CDH2, PARM1, CDH17, NAP1L3, CXCL12, TSPAN8, MAP2K6, GPD1L, PLN, CHGB, MAL, DEFA6, LMO2, FEZ1, GUCY2C, PLPBP, ASH2L, PCSK1N, ALDH1A2, RNASET2, NLGN4X, TTC19,
BGN, PTPRN2, EPCAM, FAR2, RNF144A, LCN2, LTBP1, PCCA, B3GNT1, NEBL, CRELD2, VWF, SLC16A5, DKK1, ADD3, FERMT1, COL14A1, DAXX, CEMIP, MMP12, NAAA, MGP, POGLUT2, MYH11, LAMB1,
GRK5, TRIP13, LAGE3, PDE4B, TOX, GMDS, PTGIS, PCYOX1L, XPO7, JPT2, NEDD9, PELI2, SELL, DMBT1, ACAA2, GPA33, CEACAM6, P3H4, PLLP, NUDT21, IMPDH2, CETN2, CCN2, SLC22A4, IFRD2,
ADCY3, PTGER4, ERAP2, ZDHHC14, STON1, DPYSL3, ATP10B, LRRN3, SELE, REG1A, HSD11B2, ANXA1, DPYD, SLC16A4, COLEC11, DCPS, CLCA1, JADE2, IL27RA, ITM2C, EPHB2, PER2, CPT1A, TFF1, ACE2,
TCTN3, ADI1, ACOT7, FOSB, GIMAP6, HOXB7, PNMA1, CNTN1, CEBPD, THYN1, RCAN1, AHCY, ID1, SCG5, UQCRC2, KRT81, VIL1, PIGP, FGFR2, PAK1, WFDC1, TFDP1, CARMIL1, SLC25A15, RPA3,
SPON1, ATRAID, TMEM106B, LXN, RASSF2, ATIC, CTSZ, PNMA8A, CCK, LZTS3, GPR171, ADIRF, SRC, DLK1, PRR5L, TCEAL2, NBR1, BEX1, TPBG, ENTPD1, PRKCH, PTGER2, PEX2, TIMM9, MARCKS,
IL1R1, CDC42SE1, MKI67, ITK, RGS5, SKIC8, LAMC2, ADAM19, CD96, F2RL1, MYH10, SET, SGPP1, RIOX2, EIF1AY, BST1, HSPD1, ROBO1, PCP4, IFITM1, TEK, SULF1, MLF1, TSPAN7, MGAM,
CRISPLD2, CHN2, ALDH5A1, ATP8A1, SDHD, PRKCQ, PSMB3, GPM6A, VCAN, LMCD1, SFRP1, DHRS3, AP2B1, MPO, STEAP1, CYFIP2, CHSY1, FAM168A, MEN1, FKBP5, GIPC2, COG7, GNAQ, CSPG5

Set: CFP
complement factor properdin. This gene encodes a plasma glycoprotein that positively regulates the alternative complement pathway of the innate immune system. This protein binds to many microbial surfaces and apoptotic cells and stabilizes the C3- and C5-convertase enzyme complexes in a feedback loop that ultimately leads to formation of the membrane attack complex and lysis of the target cell. Mutations in this gene result in two forms of properdin deficiency, which results in high susceptibility to meningococcal infections. Multiple alternatively spliced variants, encoding the same protein, have been identified.[provided by RefSeq, Feb 2009] (NCBI Entrez Gene Database, 5199)
Link: https://ncbi.nlm.nih.gov/gene/5199
